Organism: Homo sapiens
Source: CM4AI KOLF21J CRISPRi Gene Perturbation Atlas, Harmonizome

Up-regulated genes (245):
ACP4 ACTL6B ADAP1 ADGB ADK ALB ALDH3B1 AMN ANO4 AOC1 AQP10 ARMCX1 ART1 ATAD3B ATP6V1A B3GNT2 BAP1 BCO1 BIN2 BMP8B C10orf90 C11orf97 C17orf107 C1orf202 C1QTNF9B
C2orf66 C5AR2 C5orf52 CALML6 CASQ1 CASQ2 CCL5 CCN1 CCN3 CCNK CCR7 CD19 CD2 CD247 CD6 CEACAM16 CEBPE CENATAC CFAP184 CFAP99 CFHR4 CHD6 CHIA CHRND CHST13
CHST6 CLDN2 CLDN5 CLEC4C CMTM6 COL7A1 CRHBP CRYGS CSMD3 CST1 CTAGE4 CXCR6 CXorf49C CYP4A22 DNAAF1 DRD5 DSG4 EBLN1 EIF3F ELL EMP2 ENTPD8 EPB41 EPO FBXL8
FLRT1 G3BP1 GALNT15 GALNTL5 GALR3 GBX2 GJB5 GMNC GOLGA8K GP1BB GPR179 GPR21 GPR26 GPRC5A GRAPL GRIA2 GRM1 GSTT2B GYS2 H2AC11 HCRTR2 HEATR9 HORMAD1 IBSP IFITM10
IL33 IL40 KCNE4 KCNJ10 KLB KLHL6 KMT2E KPNB1 LAMP5 LCT LDHAL6A LDHC LEP LGALS9 LIMS3 LIX1 LMNA LRP3 LRRC18 LRRC26 LRRC56 LRRK2 MAG MAS1 MFAP4
MOBP MRC1 MRLN NACA2 NIM1K NPFFR1 NPR3 NR4A3 NRG4 NRGN NT5C1A NYAP2 OLIG1 OPN1SW OR52P1 OR6B3 OTC PABPC4 PACRG PADI3 PADI4 PARP15 PAX9 PCDHGA11 PDF
PFN4 PGC PLA2G4D PLIN4 PLXNC1 PNMA8B POFUT2 POTEI PPBP PPIAL4H PRG2 PROKR1 PSKH2 PUF60 PUSL1 PXT1 RASAL3 RBMXL3 RC3H1 RERE RETSAT RGCC RIBC2 RMND1 RNF113A
RNF39 ROPN1 RPA4 RRH RSPH4A RUFY4 SAMD5 SAMD7 SDSL SFN SKOR2 SLC17A3 SLC2A10 SLC30A4 SLC33A2 SLC6A20 SLFN12 SMCO3 SMIM22 SMIM31 SPAAR SPDYE9 SPINK9 SPMAP1 SPRN
SPRR2A SQOR SSTR3 ST18 STK39 STYXL2 TAF7L TAF9B TCERG1L TCF24 TMEM17 TMEM191B TMEM82 TMIGD3 TMPO TMPRSS11A TNFRSF10B TOGARAM1 TOMT TP53AIP1 TRIM77 TSPAN32 TTC27 TTC36 TTLL8
TUBB8B UBE2D2 ULBP3 UPK3BL2 USP26 VAV1 WFDC6 WFDC9 WNT5B XKR3 XPO5 ZBTB12 ZC3H11C ZCCHC12 ZFAT ZNF30 ZNF415 ZNF503 ZP2 ZSWIM2

Silenced gene: HSFY2
